GSE119978,GSE180930 3 V 7 CISPLATIN HUMAN
Homo sapiens, Enrichr library RummaGEO DrugPerturbations 2025

Study: GSE119978, GSE180930
Set type: genes differentially expressed after treatment with a drug or compound
Resource: https://rummageo.com/

Up-regulated or higher (543):
OXTR POLR1G SNRNP27 MRPL44 CTC1 SEMA3B PIGF TOPORS LMNA FBXW7 JCAD DNAJA1 SLC52A1 GLIPR1 GMIP CRIP2 CD40 SRRT ENGASE HOXC13 UQCC3 CD59 PGLS POMZP3 ANK1
JAG2 GBX2 ZNF585B GREB1 RPS27L SACK1H TGFBR1 ZNF287 PLIN2 OXSM DPYSL4 GDF15 ENC1 EMX1 XPC TMEM98 DPF1 MAFA TNFRSF10A RABL2A DNLZ STX6 CES2 ULBP2 UQCR11
ALDH1A3 BTG2 CRTAC1 E2F7 POC1B-GALNT4 CD274 PCNA AJUBA SLC60A1 DNAJC21 WNT4 POLR1F TRIM23 PMAIP1 TNFRSF10D ZNF547 SESN2 PLD4 HELQ ZNF526 BCAR1 TRAF4 POGLUT1 TRIP6 ZNF780A
EXOC8 TRIM5 ACOT1 IP6K2 PCDHGA1 SLC6A8 ZNRD2 ZNF337 OGFOD1 FAM228B MAGED4 PNKD TERF2IP KIAA1586 EXOG PNRC1 VAMP8 SLC12A4 ZNF654 WDR83OS NFKBIE TXNL4B ZFYVE1 ZNF92 CTU1
RAB39B AEN CYFIP2 TMEM161A TSLIG3C LACC1 UMPS SBDS NFKB2 ALDH3A1 IFI30 ANKRA2 IL32 PELO ZBTB49 IER5 HAP1 FAM111A P2RY2 KLF11 MIMS2 NR1D1 GTF2B APOL1 HELZ2
NOPCHAP1 TCEAL6 CCDC43 HMOX2 TMEM92 LIN9 TUBB2A PI4KB RPS6KA1 POLR3GL PGBD1 MASP2 UTP3 HLA-A CYP4F11 IRF5 POLR3C CENPW AK1 TMEM185B CCN3 GPHRA CD2BP2 NEFL LARP6
POM121C PDE4C TBX2 ELOVL4 PRKD2 C1R LYNX1 CHMP4C BBS7 SALL2 MAGEA3 FAM43B SERPINE1 TRIM21 ZNF280A GPRC5B HSDL2 SLC38A1 HCCS CLCC1 NINJ1 TRIAP1 ATP6AP2 FASN SELENOK
MYO6 DYNLT4 ELOB LRP10 CCDC90B DUSP6 ECM1 LMO7 ANKEF1 ATXN3 EN1 EDA2R ABCB6 AMZ2 CYP2S1 MAP3K12 NDRG4 UBXN11 AMOTL2 PROCR PIP5K1A BIN2 SERF1B SIX1 STOM
SLC4A11 RELB SETMAR REXO2 BBC3 CCN2 ANKRD37 RNF114 TMEM115 NEFM TRANK1 APLP1 WHAMM GINS4 FCHSD1 PDCD4 SYVN1 SEC14L3 GPRC5A PHLDB3 EOMES PLD2 CCPG1 ICOSLG APOL6
SOX7 OR2M4 ZNF189 ZNF480 LUC7L3 DNAI3 NECTIN4 ZNF564 ATP6V1A GLIPR2 CLPX CFAP410 COIL ODR4 IKBIP ATOSA ZNF416 EFCAB10 SHISA4 HES2 ARVCF PSMA4 BLOC1S2 RHOF ATL1
GAMT FDX2 HBEGF FLYWCH1 PRRG1 ISCU HSPA4L LY6K CCDC107 DEPDC7 TNFAIP3 THSD1 CDIP1 RRP8 TSPYL1 MRPS34 HSD17B7 TYSND1 XAGE1A BMP1 SLC9A1 FOXO3B SLC15A3 OTULINL DTX3L
VSIR MNMIP1 ZNF503 PNMA8A RASGRP4 ZNF485 TNFRSF10B HMGCS1 ZNF385A ANKRD2 POLN CKB EID3 APOBEC3C PLD6 PREPL RAMAC DSC3 HSPA2 RGMA CDPF1 ARMC6 LSM2 SHROOM1 PPP3CA
BTG3 PTCD1 DRAM1 COLEC12 PHYH SESN1 LAMB3 CMBL PGAP1 DCP1B ANGEL1 PCDH12 PLXNB2 SMIM29 WFS1 CAV1 SDHA BRF2 SEC61A1 SCAF1 CBLL1 CTSV MDM2 DYRK1B SF3A3
TOR1A CCP110 INA CRYBG2 CCDC174 SEC22A PLK2 SIX4 NTPCR MICALL1 RCBTB2 POLH SRPK3 TDG SEPTIN5 SLFN5 TP53 CAVIN1 RAP2B RNF141 LZTS1 BTBD10 GOLGA8J NUAK1 SLC25A17
RRAGB SAPCD1 RRM2B FBXO44 RETSAT SMG8 APAF1 CCDC157 DNTTIP2 TUFT1 BBS4 PDE12 IRGQ SRCAP ADPRHL1 PHLDA3 DGKA INPP1 ZNF746 YBX3 CEACAM1 ZNF205 REEP2 LSM3 SEMA3G
CCDC134 EPN3 FAM43A CCDC34 DVL3 FBXO22 DMRTA1 ZNF324 CAVIN2 EHD1 KNOP1 CDC42BPG SLC30A1 FOSL1 PA2G4 TIGAR KLHDC7A TRAM1 PAQR4 EMILIN3 CSRNP2 MTNAP1 HOXC8 TLR2 NPTXR
TRMT5 SERTAD1 RABGGTA EPS8L2 RNF19B FRMD8 RHOBTB2 RASAL1 RIN1 FOXL2 ZNF195 SLC10A3 APOL2 TMEM68 TFAM STK17A RBM18 KLRG2 YPEL5 TCP11L1 DUSP11 SMTN MRM3 CTR9 CCNG1
HOXC9 PPM1D COQ8A NEU3 NSMF BAX DDR1 DNAJC12 GVQW3 MPHOSPH10 RPS26 C1orf116 ZNF226 IRF1 NME1 RIOK3 CPT2 NSUN7 ACTA2 KDM6B RNASEL MEX3D STAT3 GPR37L1 SNAPC4
NADSYN1 MLF1 PROSER2 RAPGEF3 SBK1 TGFBRAP1 TM7SF3 RINL ZNF551 MATCAP1 ALDH1B1 ANKRD1 LLGL1 SEC14L2 GADD45A GCC1 IKZF5 GPATCH4 TP53I3 PLD3 FDXR MGME1 ZNF561 CTNS CLN8
RIMBP3B UTP15 TNFSF9 RWDD3 SEPTIN8 ZNF221 ALOXE3 TM4SF1 TSLIG2 VCF1 TRIM32 ARL14EP LETM1 RBMX2 LIMD2 LZTS3 SLU7 PSAPL1 RAB14 NRIP3 F8A1 INKA2 MAMDC4 ZNF579 C6orf89
SLC25A15 ABHD14A RALGDS BTN2A2 NUDT5 TUBB6 TP53INP1 POLR2A ATF3 TM7SF2 GATA2 MED31 SPATA18 SULF2 GATA3 PCYOX1L PRKAB2 ZRSR2 AHNAK2 FAM9A MAP9 SERPINE2 RTL5 MOSPD1 POLR2D
SNX2 TBC1D2 GOLT1B ALS2CL TRMT10C TSPYL2 RBM22 THUMPD1 TBXA2R FAAP24 CCNK PSEN2 CZIB ERCC5 ABHD4 POLR2L SLC35E4 DHRS7

Down-regulated or lower (819):
A1CF, AARS1, ABCC1, ABCC3, ABCC4, ABCC6, ABTB3, ACACA, ACLY, ACTG1, ACTN4, ADAM12, ADAMTS9, ADCK1, ADCY5, AFG1L, AFG2A, AGAP1, AGFG1, AK1, AK5, AK9, AKAP12, AKR1C1, AKR1C2,
AKR1C4, AKT3, ALCAM, ALDH1A1, ALDH3A2, ALDH3B1, ALMS1, ANGPT1, ANK2, ANKRD11, ANKRD44, ANKS1A, ANO10, ANO3, ANO4, ANO6, ANP32A, ANP32B, ANTXR1, AP3B1, APBA2, APBB2, APP, ARB2A, AREG,
ARHGAP10, ARHGAP19, ARHGAP24, ARHGAP26, ARHGAP35, ARHGAP39, ARHGAP42, ARID1B, ARL15, ARMCX5-GPRASP2, ASAP1, ASB13, ASB18, ASB4, ASH1L, ASPH, ATAD3C, ATE1, ATF4, ATG10, ATG7, ATM, ATOH8, ATP10A, ATP11A,
ATP2B1, ATP9A, ATXN1, ATXN10, AVEN, BABAM2, BAZ1B, BAZ2B, BBX, BCAS1, BCAS3, BCAT1, BDKRB2, BIRC6, BMERB1, BMPR2, BNC2, BRCA1, BRF1, BUB1B, C4BPA, CAB39L, CABIN1, CACHD1, CACNA1G,
CACNA2D1, CACNA2D2, CACNG8, CADPS2, CAMK2D, CAMK2N1, CARD8, CASK, CC2D2A, CCDC191, CCDC85C, CCDC91, CCNYL1, CD300E, CD99L2, CDC25B, CDC42BPA, CDC42BPB, CDK5RAP2, CDK6, CDKAL1, CELSR1, CEP112, CERS6, CFDP1,
CHCHD10, CHCHD3, CHD6, CHL1, CHLSN, CHN1, CHRAC1, CHST11, CIDEB, CLASP1, CLDN2, CLEC16A, CLMP, CLVS1, CLYBL, CMIP, CMSS1, CNKSR2, CNKSR3, CNTN1, CNTNAP3, COBL, COG5, COL4A2, COMMD10,
COPG2, CPEB3, CPLX2, CPNE4, CPPED1, CPQ, CPT1A, CRACD, CREB3L2, CSGALNACT1, CTBP2, CTIF, CTNNA1, CTNNBL1, CTPS2, CUX1, CWC27, CYP24A1, CYP2B6, DAPK1, DAPK2, DCBLD2, DCDC1, DCDC2, DCLK1,
DDC, DDIT3, DDX10, DDX17, DENND1A, DENND5B, DEPDC1B, DERPC, DGKD, DHDDS, DHRS2, DHRSX, DHX15, DIAPH2, DIAPH3, DIP2B, DIP2C, DIS3L2, DLG1, DNAJC1, DNM1, DNM2, DNMT1, DOCK1, DOCK11,
DOCK4, DPH6, DPY19L1, DPYD, DPYSL2, DROSHA, DTD1, DTWD2, DYM, DYNC2I1, DZANK1, EDN3, EEFSEC, EFL1, EGLN2, EHBP1, EHMT1, EIF4G3, EIPR1, ELMO1, EML4, ENAH, ENOX2, EPAS1, EPB41,
EPB41L1, EPB41L2, EPHA7, EPHB2, ERBB3, ERC1, ERGIC1, ERN2, ETV1, EVA1C, EVI5, EXOC4, EXOC6, EXOC6B, EXT1, EYA4, F2RL1, F8A2, F8A3, FAF1, FAM120C, FAM13A, FAM184B, FAM193A, FARP1,
FARS2, FBXO17, FER, FGB, FGFR1, FHIP1A, FKBP5, FMN2, FMNL2, FNDC3B, FOS, FOXC2, FOXN3, FRAS1, FRMD3, FTO, FUT6, FUT8, FYN, GABPB2, GABRB3, GALNT15, GALNT2, GAS2L3, GATB,
GCLC, GCLM, GGACT, GIGYF2, GLI2, GLIS3, GMDS, GMPS, GNB1, GNB1L, GNPDA1, GPAT3, GPC6, GPHN, GPR39, GPR63, GPRIN2, GRB10, GRB14, GRK5, GRK6, GSR, GTF2IRD1, GULP1, H2AC6,
HCN3, HDAC4, HDGF, HECW1, HERC1, HGD, HIC1, HIP1, HJURP, HLCS, HMMR, HMOX1, HNRNPA2B1, HNRNPA3, HNRNPD, HNRNPDL, HNRNPR, HNRNPU, HSD17B10, HSPA5, HSPA8, HSPG2, HUWE1, IBTK, ID2,
ID4, IER5L, IGF2BP1, IGF2BP3, IGFBP1, IGFBP3, IGFBP4, IGSF3, IKZF4, IL1R1, IMMP2L, INHBB, INO80, INPP4B, INTS1, IQCK, IQGAP2, IRS1, IRS2, ITFG1, ITGA1, ITGB1, ITGB5, ITPK1, ITPR1,
ITPR2, ITPR3, ITSN1, JARID2, KATNIP, KCNH1, KCNQ5, KCTD1, KHDRBS3, KIAA0319, KIAA1549L, KIAA1671, KIF11, KIF13A, KIF16B, KIF4A, KLF13, KLF6, KLHL13, KLHL4, KMT2C, KRT18, KRT85, KSR1, KYNU,
LAMA4, LAMA5, LARGE1, LARP1, LASP1, LASP1NB, LCORL, LDLRAD3, LGALS12, LGR4, LGSN, LHPP, LIMCH1, LIMD1, LIMS1, LMBR1, LMBR1L, LMNB1, LMX1B, LNX1, LOXL2, LRBA, LRIG1, LRMDA, LRP12,
LRP6, LRP8, LRRK2, LTBP1, MAGI3, MAML3, MAP1B, MAP2K6, MAP3K15, MAP3K20, MAP4, MAP7, MAPKAP1, MAPKAPK2, MAPT, MARS1, MCM3, MCM5, MCM6, MCM7, MCMDC2, MCTP1, MED30, MEIS2, MEST,
METAP2, METTL15, MGAT5, MGLL, MGMT, MICU1, MIPOL1, MLLT10, MLPH, MMP15, MNAT1, MPG, MPRIP, MPST, MSH2, MSH3, MSH6, MSI2, MSRA, MSRB3, MTFP1, MTHFD1L, MTR, MTUS1, MUC5B,
MYC, MYCBP2, MYLK, MYO18A, MYO1A, MYO1D, MYO1E, MYO7B, MYO9B, MYOF, NAV1, NAV2, NBAS, NBEA, NBEAL1, NCAPD2, NCKAP5, NCMAP, NCOA2, NCOA3, NCOR1, NEBL, NEDD4, NEIL3, NEK11,
NEO1, NFIX, NGEF, NHS, NIBAN1, NINL, NKX6-2, NME7, NNMT, NOC2L, NOL10, NPAS2, NPB, NPIPB5, NPM1, NR1H4, NR3C2, NRCAM, NRP2, NSD2, NT5C1A, NTRK3, NUCKS1, NUP210, NUSAP1,
NXN, ODF2, OSBP2, OSBPL10, P3H2, PACS1, PARD3, PARD3B, PARN, PARPBP, PAX7, PBX1, PCBP2, PCDHB16, PCNT, PCSK5, PDE10A, PDE1C, PDE3A, PDE3B, PDE4D, PDE7B, PDE8A, PDGFD, PDGFRL,
PDK4, PDS5A, PDS5B, PDSS2, PEAK1, PEAK3, PECR, PEPD, PEX14, PFKFB3, PFKP, PHF20, PHGDH, PHKA2, PHKB, PHLDB2, PHLPP1, PIEZO2, PIGN, PIP5K1C, PITPNC1, PKP4, PLA2G4A, PLCB1, PLCB4,
PLCE1, PLCG2, PLCH1, PLEKHA7, PLK1, PLXNA2, PMEPA1, POLA1, PPARGC1A, PPM1L, PPP1R12B, PPP1R9A, PRC1, PREX1, PRKAR1B, PRKCA, PRKCH, PRKCSH, PRR11, PRTFDC1, PSD3, PSPC1, PTBP1, PTK2, PTP4A2,
PTPRA, PTPRG, PTPRJ, PTPRK, PTPRM, PTPRU, PYGB, QTGAL, R3HDM1, R3HDM2, RAB10, RABGAP1L, RABL3, RALGAPA2, RALGPS1, RALGPS2, RAP1GAP, RAPGEF1, RASA3, RASAL2, RBM14-RBM4, RBM19, RBM20, RBPMS, RERE,
RGPD8, RGS19, RGS5, RIMKLA, RING1, RNF43, RNGTT, ROBO1, RORA, RPS10-NUDT3, RPS6KA3, RPS6KC1, RPTOR, RRBP1, RSPO3, RSRC1, RSU1, RTN4RL2, RUFY1, RUMY4, RXRB, SAPCD2, SBF2, SCAPER, SCFD2,
SCLT1, SCMH1, SEMA3A, SEPTIN10, SEPTIN9, SFPQ, SGCD, SH3BP5, SH3D19, SH3KBP1, SH3PXD2A, SHANK2, SHB, SHLD1, SHTN1, SIK3, SIL1, SIPA1L1, SIPA1L2, SIPA1L3, SKAP2, SLC1A1, SLC22A11, SLC22A23, SLC22A3,
SLC25A13, SLC2A13, SLC35F3, SLC38A1, SLC39A11, SLC45A4, SLC6A6, SLC7A11, SLC7A5, SLC9D1, SLCO1B1, SLCO1B3, SLCO3A1, SMAD6, SMARCA2, SMARCC1, SMG6, SMN1, SMOC1, SMPD3, SMYD3, SND1, SNTN, SNX24, SNX29,
SOBP, SPAG9, SPIDR, SPTLC3, SREBF1, SRGAP2, SRPK2, SRSF1, ST8SIA4, STAU2, STIM1, STK24, STK32B, STK39, STS, STX8, SUCLG2, SULT1C4, SUPT3H, SVIL, SYNJ2BP-COX16, SYT1, SYTL5, TAFA5, TANC2,
TANGO6, TAOK3, TBC1D1, TBC1D16, TBC1D22A, TBC1D4, TBC1D5, TBCD, TBCK, TBL1X, TCF12, TCF7L1, TCF7L2, TEAD1, TENM3, TFCP2L1, TFPI, TGM2, THADA, THRAP3, THSD4, THSD7A, TIMM22, TKT, TLN2,
TM4SF20, TMCC1, TMCO4, TMEM135, TMEM178B, TMEM200B, TMTC2, TNFAIP8, TNIK, TNPO1, TNS1, TNS3, TOP2A, TOP6BL, TPD52L1, TPM4, TPX2, TRAF3, TRAPPC9, TRIM16, TRIM2, TRIM44, TRIM66, TRIO, TRNP1,
TSPAN14, TTC27, TTLL3, TULP4, TXNRD1, TYMS, TYW1, UBE2E2, UBE2L5, UBE2S, UBE4B, UBL4A, UGDH, UGT1A10, UHRF1, UMAD1, UNC13B, USH1C, USP13, USP34, USP40, USP9X, UTP18, UTRN, UVRAG,
VAV2, VAV3, VCL, VGF, VIL1, VMP1, VPS41, VTI1A, WARS2, WASHC1, WDFY2, WDPCP, WDR7, WDR70, WDR72, WDR76, WNK1, WRN, WWC1, WWC3, WWP2, XRCC4, XRCC5, XXYLT1, XYLT1,
YARS1, YIPF2, YPEL1, ZC3H12A, ZCCHC24, ZDHHC14, ZFAT, ZMIZ1, ZNF273, ZNF407, ZNF429, ZNF438, ZNF609, ZNF618, ZNF704, ZNF883, ZRANB3, ZWILCH, ZZZ3
